Ixazomib citrate_COLO 205
Homo sapiens, Harmonizome dataset Tahoe Therapeutics Tahoe 100M Perturbation Atlas

Ixazomib citrate perturbation in COLO 205 cell line (Tahoe Therapeutics)

Set type: drug perturbation
Association: gene-drug perturbation associations by differential expression of gene following drug perturbation
Measurement: gene expression by RNA-seq

Increased expression (100):
- HSP90AA1 (heat shock protein 90 alpha family class A member 1)
- B2M (beta-2-microglobulin)
- UBC (ubiquitin C)
- HSPH1 (heat shock protein family H (Hsp110) member 1)
- ASPH (aspartate beta-hydroxylase)
- LOC102724023 (glutamine amidotransferase class 1 domain containing 3B)
- AREG (amphiregulin)
- PTMA (prothymosin alpha)
- ZFP36L1 (ZFP36 like 1 zinc finger CCCH-type)
- HSP90AB1 (heat shock protein 90 alpha family class B member 1)
- APOL1 (apolipoprotein L1)
- IFI6 (interferon alpha inducible protein 6)
- DST (dystonin)
- C6orf132 (chromosome 6 open reading frame 132)
- LIMA1 (LIM domain and actin binding 1)
- HSPD1 (heat shock protein family D (Hsp60) member 1)
- IFI27 (interferon alpha inducible protein 27)
- PCDHB16 (protocadherin beta 16)
- MACC1 (MET transcriptional regulator MACC1)
- LCN2 (lipocalin 2)
- ERC2 (ELKS/RAB6-interacting/CAST family member 2)
- FAM219A (family with sequence similarity 219 member A)
- MT2A (metallothionein 2A)
- KRT19 (keratin 19)
- NPEPPS (aminopeptidase puromycin sensitive)
- ZMYND8 (zinc finger MYND-type containing 8)
- FTL (ferritin light chain)
- PSMD1 (proteasome 26S subunit, non-ATPase 1)
- GAPDH (glyceraldehyde-3-phosphate dehydrogenase)
- RPS3 (ribosomal protein S3)
- MYH14 (myosin heavy chain 14)
- SFTPA2 (surfactant protein A2)
- CLIP1 (CAP-Gly domain containing linker protein 1)
- KIF1B (kinesin family member 1B)
- ECPAS (Ecm29 proteasome adaptor and scaffold)
- NPLOC4 (NPL4 homolog, ubiquitin recognition factor)
- GBE1 (1,4-alpha-glucan branching enzyme 1)
- HSPA8 (heat shock protein family A (Hsp70) member 8)
- CST3 (cystatin C)
- TXNRD1 (thioredoxin reductase 1)
- DNAJB1 (DnaJ heat shock protein family (Hsp40) member B1)
- RPL7L1 (ribosomal protein L7 like 1)
- ATP1B1 (ATPase Na+/K+ transporting subunit beta 1)
- TMC5 (transmembrane channel like 5)
- TMSB10 (thymosin beta 10)
- NT5C3A (5'-nucleotidase, cytosolic IIIA)
- ISG15 (ISG15 ubiquitin like modifier)
- SLC38A1 (solute carrier family 38 member 1)
- PLA2G2A (phospholipase A2 group IIA)
- IFIT2 (interferon induced protein with tetratricopeptide repeats 2)
- JUN (Jun proto-oncogene, AP-1 transcription factor subunit)
- ZFP36 (ZFP36 zinc finger CCCH-type)
- MDK (midkine)
- IFITM3 (interferon induced transmembrane protein 3)
- HSPA1B (heat shock protein family A (Hsp70) member 1B)
- KIF21A (kinesin family member 21A)
- S100A6 (S100 calcium binding protein A6)
- PSME4 (proteasome activator subunit 4)
- ATP2B4 (ATPase plasma membrane Ca2+ transporting 4)
- S100P (S100 calcium binding protein P)
- DLGAP3 (DLG associated protein 3)
- CD44 (CD44 molecule (IN blood group))
- UBXN4 (UBX domain protein 4)
- SNX29 (sorting nexin 29)
- IFNGR1 (interferon gamma receptor 1)
- TFF3 (trefoil factor 3)
- ENO1 (enolase 1)
- TMPRSS4 (transmembrane serine protease 4)
- HLA-A (major histocompatibility complex, class I, A)
- TAPBP (TAP binding protein)
- S100A9 (S100 calcium binding protein A9)
- SH3KBP1 (SH3 domain containing kinase binding protein 1)
- UBR3 (ubiquitin protein ligase E3 component n-recognin 3)
- EPB41L1 (erythrocyte membrane protein band 4.1 like 1)
- BMP4 (bone morphogenetic protein 4)
- POMP (proteasome maturation protein)
- TPI1 (triosephosphate isomerase 1)
- SERPINB1 (serpin family B member 1)
- UQCRB (ubiquinol-cytochrome c reductase binding protein)
- PSMD11 (proteasome 26S subunit, non-ATPase 11)
- UBE2H (ubiquitin conjugating enzyme E2 H)
- EFHD2 (EF-hand domain family member D2)
- IGFBP3 (insulin like growth factor binding protein 3)
- PSMD14 (proteasome 26S subunit, non-ATPase 14)
- KRT18 (keratin 18)
- POTEF (POTE ankyrin domain family member F)
- MT1X (metallothionein 1X)
- BAIAP2L1 (BAR/IMD domain containing adaptor protein 2 like 1)
- RPL35A (ribosomal protein L35a)
- CTSD (cathepsin D)
- ABCC2 (ATP binding cassette subfamily C member 2)
- NUCKS1 (nuclear casein kinase and cyclin dependent kinase substrate 1)
- SERF2 (small EDRK-rich factor 2)
- KPNA3 (karyopherin subunit alpha 3)
- LRRFIP1 (LRR binding FLII interacting protein 1)
- NEDD4L (NEDD4 like E3 ubiquitin protein ligase)
- S100A11 (S100 calcium binding protein A11)
- RPS6 (ribosomal protein S6)
- RPL23 (ribosomal protein L23)
- LY6E (lymphocyte antigen 6 family member E)

Decreased expression (100):
- CHST11 (carbohydrate sulfotransferase 11)
- INTS6 (integrator complex subunit 6)
- SNTB1 (syntrophin beta 1)
- HSP90B1 (heat shock protein 90 beta family member 1)
- PHF3 (PHD finger protein 3)
- VCL (vinculin)
- GMDS (GDP-mannose 4,6-dehydratase)
- HSPA5 (heat shock protein family A (Hsp70) member 5)
- HCN1 (hyperpolarization activated cyclic nucleotide gated potassium channel 1)
- RUNX1 (RUNX family transcription factor 1)
- STAT1 (signal transducer and activator of transcription 1)
- ANXA2 (annexin A2)
- MBNL2 (muscleblind like splicing regulator 2)
- EXT1 (exostosin glycosyltransferase 1)
- SQSTM1 (sequestosome 1)
- BTBD9 (BTB domain containing 9)
- RAD51B (RAD51 paralog B)
- PLSCR2 (phospholipid scramblase 2)
- DNAJC3 (DnaJ heat shock protein family (Hsp40) member C3)
- ZBTB20 (zinc finger and BTB domain containing 20)
- PAN3 (poly(A) specific ribonuclease subunit PAN3)
- AHI1 (Abelson helper integration site 1)
- LMO7 (LIM domain 7)
- ANKRD10 (ankyrin repeat domain 10)
- GFPT1 (glutamine--fructose-6-phosphate transaminase 1)
- PRKCA (protein kinase C alpha)
- AGAP1 (ArfGAP with GTPase domain, ankyrin repeat and PH domain 1)
- RNF213 (ring finger protein 213)
- EPHB2 (EPH receptor B2)
- PLSCR1 (phospholipid scramblase 1)
- NCKAP5 (NCK associated protein 5)
- IRF1 (interferon regulatory factor 1)
- ZSWIM6 (zinc finger SWIM-type containing 6)
- P4HB (prolyl 4-hydroxylase subunit beta)
- SERINC5 (serine incorporator 5)
- SAMD12 (sterile alpha motif domain containing 12)
- EGLN3 (egl-9 family hypoxia inducible factor 3)
- IGF1R (insulin like growth factor 1 receptor)
- RNF43 (ring finger protein 43)
- MX1 (MX dynamin like GTPase 1)
- CANX (calnexin)
- EPSTI1 (epithelial stromal interaction 1)
- N4BP2L2 (NEDD4 binding protein 2 like 2)
- DNAJC15 (DnaJ heat shock protein family (Hsp40) member C15)
- RHOBTB3 (Rho related BTB domain containing 3)
- TRIO (trio Rho guanine nucleotide exchange factor)
- ATXN1 (ataxin 1)
- FNDC3B (fibronectin type III domain containing 3B)
- NKD1 (NKD inhibitor of Wnt signaling pathway 1)
- RBM39 (RNA binding motif protein 39)
- LRBA (LPS responsive beige-like anchor protein)
- HM13 (histocompatibility minor 13)
- EZR (ezrin)
- SLC12A2 (solute carrier family 12 member 2)
- SEC31A (SEC31 homolog A, COPII component)
- ZNF292 (zinc finger protein 292)
- POLR2A (RNA polymerase II subunit A)
- CEMIP2 (cell migration inducing hyaluronidase 2)
- HDAC4 (histone deacetylase 4)
- PLCB1 (phospholipase C beta 1)
- MBD5 (methyl-CpG binding domain protein 5)
- TUFT1 (tuftelin 1)
- FNDC3A (fibronectin type III domain containing 3A)
- CYP3A5 (cytochrome P450 family 3 subfamily A member 5)
- ATP11A (ATPase phospholipid transporting 11A)
- TNFRSF10B (TNF receptor superfamily member 10b)
- PDIA3 (protein disulfide isomerase family A member 3)
- TNRC6B (trinucleotide repeat containing adaptor 6B)
- PRELID2 (PRELI domain containing 2)
- MSI2 (musashi RNA binding protein 2)
- UGDH (UDP-glucose 6-dehydrogenase)
- MORF4L2 (mortality factor 4 like 2)
- RIGI (RNA sensor RIG-I)
- ERRFI1 (ERBB receptor feedback inhibitor 1)
- LPP (LIM domain containing preferred translocation partner in lipoma)
- SMAD3 (SMAD family member 3)
- TSC22D1 (TSC22 domain family member 1)
- PIBF1 (progesterone immunomodulatory binding factor 1)
- ARF1 (ARF GTPase 1)
- IRS2 (insulin receptor substrate 2)
- ERN1 (endoplasmic reticulum to nucleus signaling 1)
- PPARGC1A (PPARG coactivator 1 alpha)
- RRBP1 (ribosome binding protein 1)
- GCLC (glutamate-cysteine ligase catalytic subunit)
- ZMYM2 (zinc finger MYM-type containing 2)
- MAP3K5 (mitogen-activated protein kinase kinase kinase 5)
- LRCH1 (leucine rich repeats and calponin homology domain containing 1)
- SYNE2 (spectrin repeat containing nuclear envelope protein 2)
- RALGAPA2 (Ral GTPase activating protein catalytic subunit alpha 2)
- TNS4 (tensin 4)
- ARIH1 (ariadne RBR E3 ubiquitin protein ligase 1)
- PKM (pyruvate kinase M1/2)
- NR6A1 (nuclear receptor subfamily 6 group A member 1)
- WWOX (WW domain containing oxidoreductase)
- PATJ (PATJ crumbs cell polarity complex component)
- TC2N (tandem C2 domains, nuclear)
- SEC24D (SEC24 homolog D, COPII component)
- PARP14 (poly(ADP-ribose) polymerase family member 14)
- TM9SF2 (transmembrane 9 superfamily member 2)
- COPB2 (coat protein complex I subunit beta 2)
